Silenced gene: JPT1
Species: Homo sapiens
Database: CM4AI KOLF21J CRISPRi Gene Perturbation Atlas, Harmonizome

Up-regulated genes (239):
PANX2, LEP, ELFN2, CFLAR, CPHXL, FOXP2, ARMC12, ERAP2, HS3ST6, SYTL5, TNR, PRR20G, TPTE2, HES3, ABCA10, SPATA31F3, KCNF1, KCNA1, CHD4, CERCAM, EBF4, SLC19A1, NPIPB7, CCDC196, RS1,
RIBC2, NANOS3, OR2AT4, RGS8, PARP4, NXPH3, FGF17, PPP1R2B, TMPRSS11E, TRIP12, OLIG3, TSNAXIP1, CLDN22, CLDND1, CCL25, KIF11, MYPN, EXTL1, BTNL3, FER1L6, KRT86, TLCD3A, ZC3H14, B3GALT2, FCMR,
GPR132, SORBS2, GATA1, MGLL, MPZ, TNFSF13B, ACKR1, LTO1, DPP7, WNT7B, SHC4, MYBPC2, DMRTB1, TMEM131, CHD9, UPK1B, MOGAT3, LGALS4, CST7, AMPD3, ANO6, IHO1, C1QTNF9B, MUC16, CXorf58,
ARSF, WDR93, SLC2A10, PAX3, LY6G5C, WEE2, TM6SF1, SLC39A4, SLC2A2, ROR1, RASD1, KASH5, REP15, ITPR2, ESPNL, SAMD15, SGCD, PLAAT4, PPRC1, SIM1, GSTA2, AKR7L, FOXE1, RAD21L1, TAS1R1,
ZNF823, TRPC7, LMX1B, ESPL1, WWC2, PGLYRP1, TOP6BL, LOC124903233, CEMP1, NR1H4, VWA3B, HES4, SOST, BAD, COX7A2, SP9, MYBPHL, PLEK2, MRPL53, DCAF4L1, ZC3H11C, FOXL2, HIGD2B, PRKCA, TMCC3,
VN1R1, PGAM4, ASIC3, ASPH, SRBD1, CDH3, SERPINB8, MMP20, ZNF384, OMD, THOC6, CFAP97D2, TMEM8B, DNAI2, SLC6A20, SLC5A11, RAC3, NR1I3, CFH, SH3GL3, C2orf92, RAG2, SBSN, SEC14L3, ANKRD53,
CABP4, C17orf107, GOLGA8H, LGSN, FOXD3, TTC19, WDR38, TMPRSS11D, SLC16A8, TGM2, NOVA2, INSL6, TBXT, COL13A1, GPAT2, KRT80, DHH, ZFP28, KCNH3, INPPL1, CSF1R, AGAP2, S100G, RLN1, ELOVL3,
CORO2B, ACTRT1, ALDH5A1, VWC2L, WDR18, PCDHB6, HES2, NACA2, SERPINE1, C8orf58, RNASE11, POM121L2, ATRN, SERPINA11, GARIN6, BIRC3, DYNLT4, NFIX, ADRA2B, OLAH, TMEM229B, BATF2, MS4A10, HAUS3, SLA,
FADS6, IRX4, BRWD1, NTMT2, URAD, KHDC3L, COX19, MEI1, HSF5, IL19, PTGER2, OR2H2, GET4, DDX47, ZACN, BICD1, MTMR11, ZIC4, MYL10, CEP85L, SCML2, OR56B1, FAM90A11, NR6A1, SFXN4,
TMEM225B, IGIP, KLK15, PCDHB1, CFAP69, IGF1, PHOSPHO1, GRIN3B, MTAP, UPK3B, MZF1, PIN4, SCUBE1, F5
